Set: DLX5 KO MOUSE GSE22381 CREEDSID GENE 29
Species: Mus musculus
Database: Enrichr library TF Perturbations Followed by Expression
Study: GSE22381
Set type: genes differentially expressed after knockdown, knockout, mutation or overexpression of the named gene
Resource: http://www.ncbi.nlm.nih.gov/geo/

Up-regulated or higher (179):
Afp Ncf4 Fam169b Mybpc2 Abcb6 Foxn1 Slc29a4 Eppin Cd83 Tmem139 Ngrn Dleu7 Kcnt1 Ahsp Crlf1 Adamts8 Lypd3 Acp5 Osbpl5 Mettl15 Jakmip3 Vat1l Amer3 Padi2 Kcne3
Was Tslp Sema3g Emx2 Aldh1a3 Tmem151b Lrif1 Actn3 Apba2 Stac2 Gdpd3 Hspa2 Cbln1 Gstt1 Eva1a Slc30a10 Slc4a1 St8sia6 Tmem74b Cd79b Gypa Calml4 S100a13 Megf10 Cacna1h
Irx3 Slc2a10 Sinhcaf Itgal Scn5a Add2 Antxr1 Ofd1 Lhx1 Hmgn5 Depdc7 Tifa Zbtb41 Malsu1 Bnc1 Cacng4 Pou4f1 Crnde Klk5 Slc26a4 Kel Enc1 Rccd1 Ankrd9 Myh7
Tspoap1 Adam11 Ckb Crlf2 Cnmd Dusp26 Mkrn2os Ppp1r27 Cntln Nr2f1 Dapk2 Tmem176a Vwf Mlxipl Gata1 Dlx5 MT2A Slc18b1 Espn Ctse Alas2 Tacstd2 Vegfd Tmem86a Pcdh1
Tmem176b Tal1 Clnk Vwa1 Vav3 Arhgdig Pou3f3 Dusp9 Ap3b2 Taf6l Ltf Tmem98 Tmem87a Bhlhe22 Crym Clrn1 Drd2 Sh3gl3 Bmp6 Zfhx4 Arrb1 Asns Chst1 Clasrp Pdlim4
Fgl1 Oc90 Neurod1 Slc30a2 Gjb2 Ift74 Rec8 Apc Rlbp1 Lactb Ptcra St8sia3 Mcam Tubb4a Smarcd3 Rnf182 Nefm Sorcs2 Basp1 Pltp Amph Slc27a2 Eya2 Hook1 Ppp1r14a
Pgf Cldn22 Fam107a Hemgn Gypc Frem1 Gdnf Sh2d5 Cpm Ripply3 Pcdh17 Ttc39c Tafa5 Aadat Plekha4 Dync2h1 Shisa2 Otx1 Fam219b Tnxb Brip1 Synpo Cep290 Ldhb Tmem35a
Hsd11b2 Gfi1b Krt36 Adamts15

Down-regulated or lower (289):
Abhd1, Abhd3, Acyp2, Adgra2, Afg2b, Agl, Aldh1a1, Alpk2, Anxa2, Anxa3, Apcdd1, Apobec2, Arf4, Asah1, Asb4, Atp10a, Atp6ap2, Bambi, Bcat2, Bdh1, Blnk, Bmp4, Bpgm, Cacna2d3, Ccn2,
Cda, Cdh1, Cdh11, Ceacam1, Cela1, Cers3, Chl1, Chmp2b, Cldn10, Cldn8, Clec1b, Cnn2, Cnr1, Cntn6, Cntnap4, Col11a1, Col11a2, Col14a1, Col4a5, Col5a3, Colec12, Cox7a1, Cpa6, Cpne8, Crim1,
Cryab, Cybrd1, Cyp46a1, Dcaf10, Dct, Decr1, Decr2, Dkk1, Dkk2, Dmkn, Dnase1, Dnase1l1, Dner, Dpp4, Drgx, Dsc2, Dync1i1, Eea1, Efemp1, Ehhadh, Elf1, Elovl1, Emilin2, Enpp1, Ephb4,
Fap, Fastkd1, Fhod1, Filip1l, Fkbp9, Fos, Fosb, Fosl2, Frem2, Frrs1, Fst, Fxyd3, Gan, Gap43, Gas1, Gas2l3, Gata3, Gbx2, Gcnt1, Gdf10, Ginm1, Gja4, Glis3, Gna13, Gnptab,
Gorab, Gpc2, Gpx2, Gstt2, Gtf2f2, GUCY2EP, Gulp1, Gsr, Hacd1, Hao1, Hapln1, Hipk3, Hoxd4, Htra1, Hyi, Idi2, Ifitm3, Igfbpl1, Il18, Ildr1, Irf6, Irs1, Irs2, Irs4, Itga6,
Itgbl1, Itpa, Jazf1, Kcnc2, Kctd12, Kdelr3, Kera, Kif26b, Klf6, Klhl42, Klhl8, Krt23, Lamb3, Ldhc, Ldoc1, Lgr5, Lhfpl6, Lin28a, Liph, Lmo4, Lratd1, Lrrtm1, Lsamp, Lum, Lurap1l,
Ly6g6d, Lypd6, Lypd6b, Fez1, Mamdc2, Manba, Maob, Mccc2, Mecr, Mfsd6, Mgll, Micall2, Mid1ip1, Mme, Msx1, Msx2, Muc15, Myo5c, Myot, Myzap, Nalcn, Neurog3, Nipal4, Nipsnap2, Npy,
Nr3c2, Nrp2, Nuak1, Nxpe4, Olfm2, Olig1, Mia, Ovgp1, Pag1, Paqr6, Pax8, Pcolce, Pcolce2, Pdlim2, Perp, Plac8, Pm20d1, Pmel, Pof1b, Polr3g, Pon3, Ppip5k1, Ppip5k2, Ppm1j, Prdm1,
Procr, Prr5l, Prss56, Pth1r, Pthlh, Ptn, Pus7, Pmp22, Pyy, Rab33b, Rad51c, Radil, Rasl11b, Rbbp9, Rdh11, Rgs10, Rgs2, Rnf128, Rnf135, Rnf6, Rnls, Rpa3, Rprm, Rspo3, Sgk1,
Ska3, Slc2a3, Slc30a4, Slc35f3, Slc36a4, Nat2, Slc38a4, Slc44a3, Slc7a3, Smpx, Snhg3, Snx7, Sorcs1, Sox17, Sox2, SOX2-OT, Sp8, Spag1, Spink2, Sstr1, St3gal5, Stard8, Stmnd1, Sumf2, Svep1,
Svopl, Taf1a, Tagln, Tapbpl, Tent5a, Tgfb2, Th, Thbs1, Thg1l, Tirap, Tle1, Tmem14a, Tmem185b, Tmem278, Tmppe, Tnip2, Tor4a, Lcp1, Trim13, Tsen15, Tspo, Ttr, Tubd1, Tulp2, Tvp23b,
Twist1, Txndc16, Usp18, Vegfc, Vit, Vnn1, Vwc2, Wls, Wnt5a, Zc3h13, Zcchc10, Zic1, Zic2, Zswim7
